Organism: Homo sapiens
Source: Enrichr library Gene Perturbations from GEO
Set type: genes differentially expressed after knockdown, knockout, mutation or overexpression of the named gene
Resource: http://www.ncbi.nlm.nih.gov/geo/

Up-regulated or higher (276):
ARCN1, NOP10, RPS16, RNF4, SEC61B, PRDX2, FTL, TOP1, INSIG2, PLEKHB2, CDKN1A, NOTCH2NLA, NDUFA1, RPL19, DDIT4, TMEM183BP, FUT8, HEBP1, NPIPB5, RPLP2, FTH1, CKMT1A, SLC39A6, RPS21, RAD23B,
RPS12, HSBP1, CCND1, EEF1B2, DCPH1, CNBP, CLIC1, UQCR10, HSPE1, DAP3, IGSF3, RPL36AL, NDUFB11, IFI30, RPL35, CDK4, TPT1, SEC13, COX6C, PAFAH1B3, SSR4, H2BC12L, ERGIC2, DPM3, RPS15,
POLR2G, SNU13, COPB1, ADD3, MACROH2A1, PFDN5, CD63, ATP5MC2, RPS20, RPS24, RPN2, MORF4L2, RPS3A, ERH, BZW1, BAMBI, VPS28, ISCU, NDUFA13, JTB, ELOB, RPS11, RPS27A, DKC1, ATP5ME,
HSPB1, PRDX4, MAFB, RHOC, NEDD8, DBI, INHBB, SEC61G, ARPC3, SRP19, GPD1L, PTRH2, EIF3K, HOXC4, PTTG1IP, CNPY2, ATP5MF, GABARAP, ODC1, SUMO2, ZNF160, TSPAN3, RPS28, CD24, IGBP1,
FTH1P5, PDCD4, PPIB, H2BC5, NQO1, MMD, RPS27, MTARC1, LDHA, TPD52L1, RPL29, COX7B, COX4I1, H3-3B, PLXNB2, RPS27L, VAMP8, CKAP4, MZT2A, ARF4, COX6B1, TSPAN13, ZMYND8, TFF1, ATP6V1G1,
ATP5PD, PFDN2, SKP1, CDH1, VTI1B, SEPTIN2, TMSB4X, RAB31, METRN, UQCRQ, ATP6V0B, GALNT7, LINC00623, ATG101, RPL23A, UBA52, MGP, COPB2, COMMD3, BAX, FAM120A, COPG1, RPL39, PRMT1, CROT,
RPL22, RNF103, LPCAT1, COX6A1, RPL34, RPL38, UQCR11, TRMT112, EMP2, LRRC47, ATP5MJ, TFRC, IER3, CSDE1, RPL30, ETFB, AKR1A1, NGRN, EEF1A1, NDUFA3, ATF4, RPSA, BCAP31, RPS13, MAPK6,
SSR2, EAF2, PDIA3, XBP1, NME1, TPBG, ABCD3, RPS14, GNL3, RAB25, COX5B, PRDX1, METTL9, RPL18AP3, AGR2, RPS7, SERP1, HADHB, FUS, POLR2J, DEGS1, APMAP, RPL27, RPL21, VDAC1,
RPL26L1, ATP6V1F, FAU, EEF1A1P9, SNRPD3, PSMD6, CHPT1, RPS19, VDR, RPL6, HMGN1, RPL32, H2BC12, KDELR2, UBB, DNAJC1, EPCAM, RTRAF, SRM, TMED3, LAMP1, HSPA9, CUTA, SEC62, NPTN,
RPL11, MLPH, RPL9, RPL35A, TALDO1, ATP6V1E1, SNRPA1, H3P6, CD9, EIF3H, TMED2, RPS5, MAGED2, SRSF9, CSNK2B, H2AC19, FIBP, ELF1, EVL, TARS1, RPL13, RAB13, ZNF91, PLEKHF2, BTBD1,
TFF3, HSPA5, CCNG1, SURF1, HUWE1, NET1, ATP1A1, PRR13, COA4, NBPF10, COX8A, UGDH, SYNGR2, GRN, COX7A2, SELENBP1, BTF3, B2M, RBM47, DDOST, RPS29, SEC11A, TOMM7, RPL36, BLOC1S5,
VDAC2

Down-regulated or lower (324):
AASDHPPT, ABAT, ACKR3, ACSL3, ACTB, ACTG1, ACTR10, ACTR2, ACTR3, ADIPOR2, ALDOA, ANK3, ANP32B, ANXA2, APEX1, APOBEC3B, ARL6IP1, ARPC1A, ARPC1B, ASPM, ATIC, ATP1B3, ATP5MC3, ATP5PO, BAG3,
BCAS3, BCLAF1, BLVRB, BNIP3, BZW2, C11ORF48, C1orf115, CALM1, CANX, CAP1, CAPRIN1, CBX1, CCNB2, CCT2, CCT3, CCT5, CD164, CD47, CDC20, CDK1, CDK2AP1, CETN3, CFL1, CHCHD2, CKS2,
CNOT7, COX5A, COX7A2L, COX7C, CPNE3, CREG1, CSE1L, CSTA, CSTB, CTNNB1, CYCS, DAZAP2, DCAF6, DDAH1, DDR1, DDT, DDX21, DDX39A, DEK, DENR, DKK1, DLD, DLGAP5, DNAJC12, DSTN,
DYNLL1, DYNLRB1, EEF2, EFEMP1, EIF3CL, EIF3D, EIF3E, EIF3I, ENO1, ENSA, ENY2, EPM2AIP1, ETFA, FBN2, GAPDH, GATA3, GCH1, GMFB, GNG10, GNG5, GOLPH3, GSTM3, GTF2IP1, GTF3A, H2AZ1,
H2AZ2, H4C3, HACD2, HAX1, HIGD1A, HIPK1, HLTF, HMGB1, HMGB2, HMGB3, HMGN2, HNRNPA1, HNRNPA1P10, HNRNPA2B1, HNRNPA3, HNRNPAB, HNRNPM, HNRNPR, HPRT1, HSP90AA1, HSP90AB1, HSPA1A, HSPA1B, HSPA8, HSPD1,
IARS2, ID1, ID2, ID3, ILF2, IMPDH2, IQGAP1, IRAK1, KARS1, KLHDC2, KPNA2, KPNB1, KRT18, KRT19, KRT8, KRT81, KYNU, LAPTM4A, LAPTM4B, LBR, LTA4H, MATN2, MATR3, MCTS1, MCUR1,
MDH2, MELK, MGST3, MIF, MMADHC, MORF4, MTHFD1, MTIF2, MXRA5, MYL12B, MYL6, MYO5C, NACA, NAP1L1, NBN, NCOA4, NEK7, NELFCD, NHP2, NIT2, NME1-NME2, NOL11, NONO, NOP53, NPM1,
NRAS, NUCKS1, NUCLEOLIN, NUTF2, OAT, OLA1, PABPC1, PABPC3, PABPC4, PARK7, PCLAF, PCMT1, PCNA, PDCL3P4, PFDN4, PFN2, PGAM1, PGK1, PHB1, PMP22, PMPCB, PNMA1, PNRC2, PPA1, PPIA,
PPP1R3C, PPP2CA, PPT1, PRC1, PRPSAP1, PSMA3, PSMA4, PSMA6, PSMB4, PSMC3, PSMC6, PSMD14, PSMD2, PSMG2, PTMA, PTTG1, RAB11A, RAB6C, RAB9A, RAC1, RACGAP1, RACK1, RAP1B, RBBP7, RBM3,
RBM39, RBMX, RHOA, RHOB, RLIM, RMDN1, RNPEP, RPA3, RPL10A, RPL12, RPL13A, RPL15, RPL17, RPL24, RPL28, RPL3, RPL37, RPL4, RPL41, RPL5, RPL7A, RPL8, RPLP0, RPLP1, RPS17,
RPS2, RPS25, RPS26, RPS3, RPS4X, RPS6, RPS8, RPS9, RRM2, RXYLT1, S100A10, SATB1, SCD, SERBP1, SERINC5, SFPQ, SLC25A3, SLC25A5, SLC25A6, SLC35A1, SLC38A1, SLIRP, SNRPE, SOD1, SPDEF,
SRI, SRP14, SRP9, SRSF2, STARD7, SUB1, SUMO3, TACSTD2, TBCB, THOC7, TMBIM6, TMEM106C, TMEM258, TMSB10, TOP2A, TOP2B, TPI1, TRMT5, TSPYL1, TUBA1A, TUBA1B, TUBA1C, TUBB, TUBB3, TUBB4B,
TUBB6, TYMS, UBA2, UBC, UBE2C, UBE2E1, UBE4A, UQCRB, USP14, UXT, VAPA, VBP1, VPS35, WASHC5, XPO1, XRCC5, XRCC6, YWHAB, YWHAH, YWHAQ, YWHAZ, ZNF217, ZNF706, ZWINT

Gene list: MAPK1 KD human GSE53394 sample 1321
Study: GSE53394
